CRCGN014_HEPG2_3H:J15
Homo sapiens, Harmonizome dataset Carcinogenome Chemical Perturbation Carcinogenicity Signatures

ethyl 2-{(3z)-6-(ethylamino)-3-[(z)-ethylimino]-2,7-dimethyl-3h-xanthen-9-yl}benzoate hydrochloride 20.46 um perturbation at 3 h in HEPG2 (Carcinogenome)

Set type: small molecule perturbation
Association: gene-small molecule perturbation associations by differential expression of gene following small molecule perturbation
Measurement: gene expression by L1000 assay

Increased expression (65):
HSPA1A, EGR1, DDIT4, BAG3, ABCC5, MLLT11, DNAJB2, DNAJB1, GADD45B, JUN, HSPA1B, MAP7, HSPB1, PRR15L, TIMM22, NFKBIA, P4HTM, JMJD6, JADE2, PNKP, CEBPD, GSTZ1, MAMLD1, ZFP36, IRX5,
FRS2, ATF3, FOXO3, CSK, TXNL4B, CYCS, GADD45A, KCNK1, CFLAR, TUBB6, SORBS3, HOXA5, EGF, IER2, HSPA6, SOX4, FOXO4, DUSP2, DUSP8, FOSL1, IER5, TESK1, BTG2, PIH1D1, FOSB,
RHOB, PTCD2, EGR3, INPP1, BAMBI, ZBTB10, RGS2, MEF2C, CDK5R1, TIPARP, TICAM1, SKIC8, PPY, PPP2R2D, VGLL4

Decreased expression (42):
- IARS2 (isoleucyl-tRNA synthetase 2, mitochondrial)
- PCNA (proliferating cell nuclear antigen)
- ST6GALNAC2 (ST6 N-acetylgalactosaminide alpha-2,6-sialyltransferase 2)
- IDH1 (isocitrate dehydrogenase (NADP(+)) 1)
- HSD17B11 (hydroxysteroid 17-beta dehydrogenase 11)
- TRIB3 (tribbles pseudokinase 3)
- GET1 (guided entry of tail-anchored proteins factor 1)
- LDHD (lactate dehydrogenase D)
- TARBP1 (tRNA guanosine 2 -O-methyltransferase TARBP1)
- COG7 (component of oligomeric golgi complex 7)
- C2CD5 (C2 calcium dependent domain containing 5)
- SLC7A5 (solute carrier family 7 member 5)
- CD58 (CD58 molecule)
- TXNRD1 (thioredoxin reductase 1)
- CDC20 (cell division cycle 20)
- TLR4 (toll like receptor 4)
- CCNB2 (cyclin B2)
- ZMIZ1 (zinc finger MIZ-type containing 1)
- DCK (deoxycytidine kinase)
- SLC35F2 (solute carrier family 35 member F2)
- EXT1 (exostosin glycosyltransferase 1)
- HEATR1 (HEAT repeat containing 1)
- RAP1GAP (RAP1 GTPase activating protein)
- SACM1L (SAC1 like phosphatidylinositide phosphatase)
- HACD3 (3-hydroxyacyl-CoA dehydratase 3)
- ETFB (electron transfer flavoprotein subunit beta)
- GNAS (GNAS complex locus)
- PLEKHJ1 (pleckstrin homology domain containing J1)
- KLHDC2 (kelch domain containing 2)
- GABRE (gamma-aminobutyric acid type A receptor subunit epsilon)
- OXA1L (OXA1L mitochondrial inner membrane insertase)
- MAPK13 (mitogen-activated protein kinase 13)
- TES (testin LIM domain protein)
- RPS4Y1 (ribosomal protein S4 Y-linked 1)
- LOC124907782 (dual specificity protein phosphatase 22)
- CTNNBIP1 (catenin beta interacting protein 1)
- ITIH5 (inter-alpha-trypsin inhibitor heavy chain 5)
- DSG2 (desmoglein 2)
- GOLT1B (golgi transport 1B)
- MSH6 (mutS homolog 6)
- KIF15 (kinesin family member 15)
- SNX11 (sorting nexin 11)
